# Voriconazole_SW 900

Organism: Homo sapiens
Source: Harmonizome dataset Tahoe Therapeutics Tahoe 100M Perturbation Atlas
Set type: drug perturbation
Association: gene-drug perturbation associations by differential expression of gene following drug perturbation
Measurement: gene expression by RNA-seq

Voriconazole perturbation in SW 900 cell line (Tahoe Therapeutics)

Increased expression (100):
- CYP1B1 (cytochrome P450 family 1 subfamily B member 1)
- HIF1A (hypoxia inducible factor 1 subunit alpha)
- TMEM156 (transmembrane protein 156)
- PTGS2 (prostaglandin-endoperoxide synthase 2)
- ITGA2 (integrin subunit alpha 2)
- FTH1 (ferritin heavy chain 1)
- GAPDH (glyceraldehyde-3-phosphate dehydrogenase)
- OSMR (oncostatin M receptor)
- ITGA1 (integrin subunit alpha 1)
- SOS1 (SOS Ras/Rac guanine nucleotide exchange factor 1)
- NRIP1 (nuclear receptor interacting protein 1)
- NRP1 (neuropilin 1)
- B4GALT5 (beta-1,4-galactosyltransferase 5)
- EXT1 (exostosin glycosyltransferase 1)
- PELO (pelota mRNA surveillance and ribosome rescue factor)
- AHR (aryl hydrocarbon receptor)
- NAMPT (nicotinamide phosphoribosyltransferase)
- IL6ST (interleukin 6 cytokine family signal transducer)
- DOCK5 (dedicator of cytokinesis 5)
- TFPI (tissue factor pathway inhibitor)
- SMOX (spermine oxidase)
- ABCA1 (ATP binding cassette subfamily A member 1)
- ETNK1 (ethanolamine kinase 1)
- SMAD3 (SMAD family member 3)
- EREG (epiregulin)
- TXNRD1 (thioredoxin reductase 1)
- KLHL5 (kelch like family member 5)
- TBC1D8 (TBC1 domain family member 8)
- CAB39 (calcium binding protein 39)
- RICTOR (RPTOR independent companion of MTOR complex 2)
- RUNX2 (RUNX family transcription factor 2)
- MKI67 (marker of proliferation Ki-67)
- CDH11 (cadherin 11)
- ADD3 (adducin 3)
- GPCPD1 (glycerophosphocholine phosphodiesterase 1)
- PTBP3 (polypyrimidine tract binding protein 3)
- AKAP12 (A-kinase anchoring protein 12)
- EPS8 (EGFR pathway substrate 8, signaling adaptor)
- DCBLD2 (discoidin, CUB and LCCL domain containing 2)
- HIPK2 (homeodomain interacting protein kinase 2)
- NTN4 (netrin 4)
- TMEM165 (transmembrane protein 165)
- CD44 (CD44 molecule (IN blood group))
- NPC1 (NPC intracellular cholesterol transporter 1)
- WWTR1 (WW domain containing transcription regulator 1)
- FBXL5 (F-box and leucine rich repeat protein 5)
- ATP2B4 (ATPase plasma membrane Ca2+ transporting 4)
- PTPN12 (protein tyrosine phosphatase non-receptor type 12)
- NPAS2 (neuronal PAS domain protein 2)
- TM9SF3 (transmembrane 9 superfamily member 3)
- SPRED1 (sprouty related EVH1 domain containing 1)
- WDR26 (WD repeat domain 26)
- CDCP1 (CUB domain containing protein 1)
- ERBIN (erbb2 interacting protein)
- UBE2K (ubiquitin conjugating enzyme E2 K)
- FOXP1 (forkhead box P1)
- FNDC3B (fibronectin type III domain containing 3B)
- FAT1 (FAT atypical cadherin 1)
- ITGB5 (integrin subunit beta 5)
- FAF2 (Fas associated factor family member 2)
- ZFR (zinc finger RNA binding protein)
- ARHGEF12 (Rho guanine nucleotide exchange factor 12)
- RAB31 (RAB31, member RAS oncogene family)
- TPR (translocated promoter region, nuclear basket protein)
- TENT2 (terminal nucleotidyltransferase 2)
- ETV1 (ETS variant transcription factor 1)
- MCTP2 (multiple C2 and transmembrane domain containing 2)
- ITGB1 (integrin subunit beta 1)
- MNAT1 (MNAT1 component of CDK activating kinase)
- HOMER2 (homer scaffold protein 2)
- SMYD3 (SET and MYND domain containing 3)
- VMP1 (vacuole membrane protein 1)
- PLPP6 (phospholipid phosphatase 6)
- PRRC2C (proline rich coiled-coil 2C)
- UBR5 (ubiquitin protein ligase E3 component n-recognin 5)
- NIPBL (NIPBL cohesin loading factor)
- MAP3K9 (mitogen-activated protein kinase kinase kinase 9)
- SSH1 (slingshot protein phosphatase 1)
- RNF145 (ring finger protein 145)
- CXCL8 (C-X-C motif chemokine ligand 8)
- SLC44A1 (solute carrier family 44 member 1)
- RBMS1 (RNA binding motif single stranded interacting protein 1)
- TXNIP (thioredoxin interacting protein)
- HS2ST1 (heparan sulfate 2-O-sulfotransferase 1)
- GCC2 (GRIP and coiled-coil domain containing 2)
- PTPRE (protein tyrosine phosphatase receptor type E)
- CLTC (clathrin heavy chain)
- NR3C1 (nuclear receptor subfamily 3 group C member 1)
- PPFIBP1 (PPFIB scaffold protein 1)
- ARHGAP5 (Rho GTPase activating protein 5)
- FHL2 (four and a half LIM domains 2)
- NEK7 (NIMA related kinase 7)
- PTK2 (protein tyrosine kinase 2)
- ACTR3 (actin related protein 3)
- SFTPA2 (surfactant protein A2)
- ACSL3 (acyl-CoA synthetase long chain family member 3)
- ENAH (ENAH actin regulator)
- SIPA1L1 (signal induced proliferation associated 1 like 1)
- FAM3C (FAM3 metabolism regulating signaling molecule C)
- CNOT2 (CCR4-NOT transcription complex subunit 2)

Decreased expression (100):
- HSPA5 (heat shock protein family A (Hsp70) member 5)
- HSP90B1 (heat shock protein 90 beta family member 1)
- NRG1 (neuregulin 1)
- HILPDA (hypoxia inducible lipid droplet associated)
- KCNMA1 (potassium calcium-activated channel subfamily M alpha 1)
- INTS6 (integrator complex subunit 6)
- SQSTM1 (sequestosome 1)
- ZSWIM6 (zinc finger SWIM-type containing 6)
- PTMA (prothymosin alpha)
- TRIO (trio Rho guanine nucleotide exchange factor)
- HMGA2 (high mobility group AT-hook 2)
- NDRG1 (N-myc downstream regulated 1)
- LMNA (lamin A/C)
- TPT1 (tumor protein, translationally-controlled 1)
- SLC5A3 (solute carrier family 5 member 3)
- P4HB (prolyl 4-hydroxylase subunit beta)
- FN1 (fibronectin 1)
- RABGEF1 (RAB guanine nucleotide exchange factor 1)
- HSP90AA1 (heat shock protein 90 alpha family class A member 1)
- LRRC23 (leucine rich repeat containing 23)
- ABL2 (ABL proto-oncogene 2, non-receptor tyrosine kinase)
- AEBP2 (AE binding protein 2)
- CANX (calnexin)
- GRB10 (growth factor receptor bound protein 10)
- EZR (ezrin)
- POLR2A (RNA polymerase II subunit A)
- RPL26 (ribosomal protein L26)
- LIMCH1 (LIM and calponin homology domains 1)
- TMSB10 (thymosin beta 10)
- FOS (Fos proto-oncogene, AP-1 transcription factor subunit)
- TUFT1 (tuftelin 1)
- SLC2A3 (solute carrier family 2 member 3)
- CTBP2 (C-terminal binding protein 2)
- IGFBP3 (insulin like growth factor binding protein 3)
- HNRNPA2B1 (heterogeneous nuclear ribonucleoprotein A2/B1)
- HLA-B (major histocompatibility complex, class I, B)
- MRPS6 (mitochondrial ribosomal protein S6)
- CADM1 (cell adhesion molecule 1)
- IER3 (immediate early response 3)
- SOX5 (SRY-box transcription factor 5)
- VIM (vimentin)
- EMP1 (epithelial membrane protein 1)
- FOSB (FosB proto-oncogene, AP-1 transcription factor subunit)
- FLNB (filamin B)
- RPS6 (ribosomal protein S6)
- MYOF (myoferlin)
- GNAS (GNAS complex locus)
- ARIH1 (ariadne RBR E3 ubiquitin protein ligase 1)
- STC2 (stanniocalcin 2)
- S100A10 (S100 calcium binding protein A10)
- FBXO11 (F-box protein 11)
- RPS8 (ribosomal protein S8)
- SPDYA (speedy/RINGO cell cycle regulator family member A)
- PDIA4 (protein disulfide isomerase family A member 4)
- SERPINE2 (serpin family E member 2)
- RPL23 (ribosomal protein L23)
- GFPT1 (glutamine--fructose-6-phosphate transaminase 1)
- APBB2 (amyloid beta precursor protein binding family B member 2)
- SEL1L (SEL1L adaptor subunit of SYVN1 ubiquitin ligase)
- RPL35A (ribosomal protein L35a)
- RAI14 (retinoic acid induced 14)
- MORF4L2 (mortality factor 4 like 2)
- RAB1A (RAB1A, member RAS oncogene family)
- IFRD1 (interferon related developmental regulator 1)
- TRA2A (transformer 2 alpha homolog)
- RPS27 (ribosomal protein S27)
- SEMA4A (semaphorin 4A)
- RPS20 (ribosomal protein S20)
- SIRT1 (sirtuin 1)
- CAPZA2 (capping actin protein of muscle Z-line subunit alpha 2)
- RPS12 (ribosomal protein S12)
- ATP1B1 (ATPase Na+/K+ transporting subunit beta 1)
- MCL1 (MCL1 apoptosis regulator, BCL2 family member)
- AHNAK (AHNAK nucleoprotein)
- CALR (calreticulin)
- TENM4 (teneurin transmembrane protein 4)
- DNAH5 (dynein axonemal heavy chain 5)
- DDIT4 (DNA damage inducible transcript 4)
- RPL34 (ribosomal protein L34)
- CRIM1 (cysteine rich transmembrane BMP regulator 1)
- ASPH (aspartate beta-hydroxylase)
- ZC3HAV1 (zinc finger CCCH-type containing, antiviral 1)
- SLC35F3 (solute carrier family 35 member F3)
- CD55 (CD55 molecule (Cromer blood group))
- GNPDA1 (glucosamine-6-phosphate deaminase 1)
- NFATC2 (nuclear factor of activated T cells 2)
- PDIA3 (protein disulfide isomerase family A member 3)
- ATF3 (activating transcription factor 3)
- NPM1 (nucleophosmin 1)
- LRMDA (leucine rich melanocyte differentiation associated)
- RPS19 (ribosomal protein S19)
- RPL36 (ribosomal protein L36)
- NABP1 (nucleic acid binding protein 1)
- TMSB4X (thymosin beta 4 X-linked)
- FAM13A (family with sequence similarity 13 member A)
- MARCKS (myristoylated alanine rich protein kinase C substrate)
- ACTG1 (actin gamma 1)
- RPS3 (ribosomal protein S3)
- JUN (Jun proto-oncogene, AP-1 transcription factor subunit)
- CRELD2 (CRELD disulfide isomerase 2)
